GSE176008 0 V 3 AZACITIDINE HUMAN
Homo sapiens, Enrichr library RummaGEO DrugPerturbations 2025

Study: GSE176008
Set type: genes differentially expressed after treatment with a drug or compound
Resource: https://rummageo.com/

Up-regulated or higher (389):
ABCB10, ABI2, ACAD10, ACAD9, ADAM22, ADAM9, ADD2, ADGRG3, ADM2, AGA, AK7, AKNA, ALAD, ALAS1, ALDH3B1, ALMS1, ANKLE2, ANKRD11, APOL1, APOL6, ARAP2, AREG, ARF6, ARHGAP19, ARHGAP23,
ARL14EP, ARL5A, ARL6IP6, AS3MT, ASF1B, ASNS, ATAD5, ATP11B, AURKB, B3GALNT1, BCAP29, BCL11A, BLTP3A, BMPR2, BOD1L1, BORCS7, BORCS8, BRD1, BRD7, BUB3, C14orf93, C1orf35, C22orf23, C6orf163, C8orf74,
CACHD1, CBLL1, CBX5, CCDC144A, CCNA2, CCNB2, CCNF, CCNI, CD36, CD46, CD58, CDAN1, CDC20, CDC25C, CDCA3, CDK1, CDK5RAP2, CDT1, CENPK, CENPM, CEP131, CEP57, CEP97, CFAP161, CFAP73,
CHMP4B, CIMIP2A, CLDN1, CLTC, CNKSR3, CNTROB, COPG1, COQ5, COX7A2L, CRTC3, CYP2R1, DCAF16, DDX24, DDX60, DONSON, DPH6, ECI1, EEF1B2, EEF1G, EGFL7, EHBP1, EHMT1, EIF2S2, EIF3D, EIF3F,
EIF3L, ELOVL5, ENO2, EPAS1, EPRS1, ESYT1, EXO1, EXOSC10, FANCA, FANCD2, FAR1, FERMT3, FFAR3, FOXP4, FRRS1L, FUBP1, FUT1, FZR1, GAB2, GABPB2, GAS2L3, GEN1, GLCE, GOLGA6L9, GOLT1A,
GPALPP1, GRB10, GRK3, GRPEL2, GTF2H2C_2, GTSE1, H1-0, H1-10, H1-3, H1-4, H1-6, H2AC11, H2AC20, H2AC21, H2AC4, H2AZ1, H2AZ2, H2BC12, H2BC15, H2BC21, H2BC5, H3C13, H3C7, H4C15, HASPIN,
HAUS4, HAX1, HDGFL3, HEBP1, HES6, HMGB2, HMGN2, HNRNPA1, HOXB7, HPS4, HS3ST3B1, HSPD1, IARS1, IFT22, IGF2BP3, IL17RC, IL20RB, INCENP, INPP5D, ISCA2, ITCH, ITGA5, ITPR1, JADE1, JRK,
KCTD15, KIF18B, KIF20A, KIF2C, KIF3B, KIFC1, KLF10, KLHDC7B, LAMP3, LMF2, LMO2, LONP1, LRIG1, MAP4, MARS1, MAT2A, MBOAT2, MCCC1, MCRS1, MDC1, MDM4, MED7, MELK, MICALL1, MICU2,
MINPP1, MLH1, MOCOS, MOGAT2, MOV10, MRPL13, MRPL48, MRPS9, MTBP, MTHFD2, MUS81, MX2, MYBL2, MYCBPAP, N4BP2L1, NAPRT, NCAPD2, NCAPD3, NCAPG2, NCAPH, NCBP3, NECAB1, NELFB, NEMP1, NFIA,
NIBAN1, NIF3L1, NLRP14, NLRP4, NOP53, NT5M, NUDT19, OAT, OPLAH, OSBPL5, P2RX2, PAICS, PARP11, PBRM1, PCGF3, PCK2, PCLAF, PDCD6IP, PEAK1, PECR, PEDS1, PHGDH, PIF1, PKDCC, PKMYT1,
PLAAT5, PLK1, PLSCR1, PMPCB, PNPLA1, POC1A, POLD1, POLR2J3, POLR2M, POLR3C, PPCDC, PPIP5K1, PRC1, PREPL, PRKAA1, PRKAB1, PRKCSH, PRPSAP1, PRR11, PSAT1, PSMA4, PTAR1, PTK2, PTPDC1, PWWP2A,
PYROXD1, R3HDM2, RACK1, RAD54L, RALGAPA1, RAVER2, RBM12, RBM15, RCC2, RHOA, RHOG, RIC1, RIC8A, RNF115, RNF185, RNPEP, RPL11, RPL13A, RPL14, RPL15, RPL19, RPL26, RPL29, RPL36, RPL37,
RPL37A, RPL4, RPL8, RPL9, RPS17, RPS18, RPS3, RPS3A, RPS5, RPS6, RPS7, RPS8, RPS9, RSL24D1, RSRC1, SCO2, SGCG, SGPP1, SH2D3C, SKA1, SKI, SLC17A2, SLC25A3, SLC25A6, SLC26A4,
SLC43A1, SLC68A1, SLC71A2, SMC6, SMG6, SMPD4, SPAG5, SPC24, SPDL1, SPDYE2, SPPL2A, SPRED2, STIMATE, STRN, STYXL1, SULT1E1, TACC3, TCHP, TFDP1, THADA, THOC5, TIMM44, TK1, TKTL2, TMEM128,
TMEM161B, TMEM18, TMEM40, TMPO, TNFAIP8, TNRC18, TONSL, TOR2A, TPCN2, TRAPPC6B, TRIOBP, TSTD2, TTC32, TUBE1, TYK2, UBE2C, UFSP2, UGGT1, UNK, UROS, VANGL1, VKORC1L1, VPS54, VSIG2, WASHC1,
WDFY1, WDR76, WSB2, XNDC1N, ZBTB3, ZC3H6, ZDHHC14, ZDHHC2, ZFAND1, ZFP62, ZNF417, ZNF621, ZNF70, ZNF750

Down-regulated or lower (486):
ASIC4, FIGN, PIM2, CEMP1, FES, PCDHB16, SERPINI1, BEX2, DOK5, BCL3, WDR49, PLEKHH2, HOMER1, CA8, AFF4, HPCAL1, SLC5A3, GCNA, GKAP1, APPL1, SV2A, NCDN, PELO, FTCD, MARCHF9,
FAIM2, TRPV2, L3HYPDH, IHH, KLRC2, BDNF, JPH1, MRAP2, KIAA0513, GJA4, NDRG2, FAT3, PFN2, TULP2, AQP3, HS6ST2, DDI2, FOXP1, ACSM4, DPPA4, DIP2A, IP6K2, LASP1NB, NRARP, NT5DC2,
CHPF, ADA, NR1D1, RNF8, MAP3K8, CRABP2, GSTK1, GKN1, PER1, ADHFE1, PLS3, SH3BGRL3, SLC6A6, XKRX, GRB7, RTN2, SELENOS, CSPP1, GNAZ, FIGNL2, VEGFB, PTPRN, PABPN1, MYBL1, OTUD5,
MN1, SAMTOR, FSIP1, IDS, BACH2, GPC4, GDF9, FBLN5, ARMCX2, FUZ, FCHSD1, PDGFRL, NPDC1, PTP4A3, LMBR1, OBSCN, CHI3L2, GPNMB, SCARB1, CDKL3, RERE, METAP1, LLGL1, NPRL2, ACKR2,
GMPPA, CES3, ATP6V0E1, RAI2, VIL1, STARD8, FOXO4, CPXM1, KCNH8, MGLL, CR2, ATP7A, POGK, SERPINC1, STAG2, NT5DC4, KIF20B, FUT3, PRLHR, SQSTM1, NOX5, CORO1C, PGC, SMIM24, GPR142,
EMILIN2, RINL, ZNF467, SLC20A1, SIRT4, DUSP28, CD247, CEP55, CARMIL1, TRIM14, ARHGAP5, SGIP1, PCARE, PLEKHG5, ABCA5, TGFBR1, RNF217, REM2, CDC42EP4, CLIC1, NRBP1, TEF, RHBDL3, TEX13D, ELL2,
PRDX1, INSRR, SYNGR3, FAM222A, TMEM64, ITLN1, ADAM19, PGAP1, KIAA0319, ADAM12, STX4, IL36R, GNG2, ATP6V1A, TMEM135, ADRA1B, ZFP36, MYH13, ZNF639, STARD10, SYDE2, PDXDC1, IQGAP2, PYGM, OLFML3,
RASL11A, PRICKLE1, HBD, TF, TCEA2, HSD17B4, C8orf58, NAPG, SLC24A5, CITED4, CCDC69, NPAS4, FKBPL, PIM3, HSPA1L, CIDEC, MAGIX, SMAD5, PARD3, NFE2L3, ADGRB2, HTATIP2, DDAH2, BIRC3, SOCS5,
FOXI1, POF1B, DNAJC18, MECP2, TTC21A, PHTF1, NFATC2, GADD45B, STX18, MINDY4, BPGM, HBZ, CCNG2, ATP2B4, CUX2, NDRG4, MYO3A, PRPF38B, KRT18, ACKR3, FOSL2, CTXND1, BCAS4, USP53, MAPKAPK2,
BAMBI, PIP4P1, SOX12, SMIM14, SLC27A2, TIPARP, PLCD1, AFDN, GPX1, VGF, P3R3URF-PIK3R3, MRC2, SPNS1, APOA1, DSPP, PBXIP1, DYRK3, GPR15LG, ELL3, SLC8A2, CDC42EP1, CCDC3, BNIP5, GOLGA6C, STAT5A,
PIP4K2C, KRT17, LONRF3, PSENEN, HS2ST1, APOC3, PER3, ZPR1, GULP1, BICD1, CDKN2B, DRAM1, NKIRAS1, LIPI, BAIAP3, HPX, FBXO44, PPP2R2C, RAB7B, RUNX1T1, MFN1, WNT3, SETD9, MAP3K15, BTLA,
TBCEL-TECTA, FXYD4, TBX18, SH2D5, FLT3, GATA2, DRC1, UBL4A, MRPS6, SETD1A, SH3BGRL2, FAM174B, STXBP6, SPOCD1, KRT16, MYL11, NHSL3, NEIL2, NXPE3, GSTO1, FAM13B, ELOVL6, ADAMTS6, PSG2, PARD6B,
SLC38A2, UBE2Q1, TENT5B, SFXN3, ABAT, SHROOM3, APBB2, PLEK2, PDZD4, PPP1R14C, BST2, SERPINE1, FOXD4L1, GPR135, TRIM69, TBK1, PTH1R, DBNDD1, PGLYRP4, AK4, FGF8, MC1R, SLC39A7, TUBB3, PLA2G4C,
LTBP3, RAB9A, TBC1D25, PCDH1, CYP27B1, CCDC86, CTSD, PHETA1, MMP13, PCDH18, CLDN12, PPFIBP2, GRAMD1C, GHDC, GABRR1, SHISA2, FKBP11, ARHGAP12, CD163L1, ANKRD33, FLT1, CDK20, PCDHA4, GOLGB1, PODXL,
ESPN, NRIP3, CXCL5, TAFA4, ACVR1, ZDHHC23, POU4F3, MACF1, EFHC2, FCER2, CDH24, PRG2, GJB5, ABCA1, GNGT2, STX1A, SLC9A2, PELI2, HLA-G, SH3GLB1, SLC35A2, RGL2, TMEM165, CLU, SHTN1,
CD70, LEFTY2, PRXL2A, SBF2, DDX3X, F3, TAF1D, SLC39A8, EMP3, SLC17A5, TECTA, AMPD1, KLRC4, MRNIP, MOAP1, LGR5, PPP2R3A, MIA, ZNF165, UTS2, DTNA, C11orf86, HMOX1, APOA4, DENND2D,
CPM, SORT1, TJP1, PTPRN2, CHST11, TFPT, MAPK4, VWA5B2, TFE3, PKMYT1, IGF2, HS3ST4, IL17D, SLC41A1, KIF19, DMBX1, SOD1, GJB4, C9orf152, KLC4, KIAA0319L, HBE1, CPED1, ST6GALNAC4, FBXO2,
NDFIP2, MSI2, ITGA1, CD59, COL6A5, IQUB, CPNE1, SST, TSPAN5, NAT8, PGLYRP3, LPIN1, COL12A1, MAN1A2, ELF4, UBE2N, SNORC, BORCS6, TMEM86A, PROX1, IL10RA, MYO18A, ITPR2, CIART, AMPD2,
SELPLG, EOGT, POLR3H, PTGR1, MSMO1, BHLHA15, CXXC5, ZNF821, CTSE, MAPKBP1, NFKBIA, SERF2, OAZ2, ST3GAL5, TREML2, ITGB5, RASD2, CHST14, SPMIP6, SESN1, WDR46, SSBP3, N4BP3, C16orf96, HEPACAM2,
CSRNP1, SMIM38, ELOF1, C11orf91, FNBP1L, KNG1, NXPE4, KLRD1, ARMCX4, KIFC2, OR5AU1
